A549 2-METHOXYESTRADIOL 1ΜM 24H
Homo sapiens, Enrichr library Sciplex Drug Perturbation Signatures 2025

Set type: genes differentially expressed after treatment with a drug or compound
Resource: https://jaspar.elixir.no/

Up-regulated or higher (498):
NEDD9, PCGF2, SH2D4A, EIF3B, EIF1, ARPC2, CNIH4, DNM3, ROCK1, ENO1, MRM2, PDE4B, PHIP, ZC3H13, FEZ2, DENND4B, B2M, H2AZ2, RPL38, TMEM135, EXOC5, SRGAP2C, HMGCS1, HECTD2, SUZ12,
GNAQ, THADA, CCSER2, POLDIP3, CPNE8, R3HDM2, CEP89, PRPF40A, ZXDC, AKR1C1, ERLIN1, NUP214, GK5, ELOVL6, CEACAM6, PTPRJ, SETD2, AFG2A, TPM3, CAVIN1, NDUFS1, ZNF302, SIK3, MAML2, TFCP2,
RTN3, ORAI2, SRSF1, FARS2, COX8A, TMEM41B, RFWD3, MRPL30, SMYD3, ATXN2L, HEATR5A, KIF5B, PEX13, HELZ, KMT2C, DMXL2, ANKRD11, MASTL, CADPS2, FAM234A, CKAP5, NACC2, TRIM16, CUEDC1, PGRMC2,
PRDX5, FLNB, EPB41, PROCR, SEPHS1, IGF2BP3, VTA1, PRPSAP1, MPG, RABL6, GNPDA1, KANK1, HSPBP1, SDCCAG8, NARS2, STX2, GGH, SYCP2, FMNL2, KIF20B, PHF20, RPL36, STAT3, EGLN1, SNX24,
CEP170, SRPK2, CHD1, ZNF84, CANT1, TUBA1B, PIGN, ZNF721, LRFN3, RANBP2, ERO1A, DECR1, RPLP0, CEP83, SERF2, HOXB3, SLC7A6, ITPKC, KRT19, SMC6, P4HB, ENOX2, S100A6, NFE2L1, LNPK,
UPF2, PHB2, BMPR1B, SMARCC2, MAPRE2, ARL15, RBL1, GLG1, RUVBL2, MYL6, MYEOV, PCNX2, PPIB, CD109, DCAF6, MAML3, DDX24, S100A4, ARHGAP5, ATG9A, CD2AP, ACOT9, PILRB, NSD2, SEC61A1,
UQCR11, PITPNB, BLM, ABCF1, YWHAB, NCLN, DLGAP3, BUB1, FDFT1, VCP, HEATR1, GPRC5A, MTHFD1L, RPL32, AKR1B10, RTN4RL2, ZNF782, BICD1, PTPN3, USP33, ERCC6L2, ZNF280D, DOCK10, NCKAP1, RPLP1,
MRPL57, PLEKHA6, NUCKS1, ZDHHC21, NUP205, CDKAL1, TRAM1, ABLIM1, SPTAN1, CACNB2, CAPRIN1, MFSD6, CDC42EP4, MTFMT, RDH10, PELP1, PON2, FNBP1L, ITGAV, FLNA, SCAMP2, MYO10, SMURF1, GDE1, HSP90AA1,
UGDH, UCHL1, SYAP1, FARSA, CTNNB1, POLR2L, PRRC2C, TKT, ZCCHC7, CLIC1, TAOK1, DEGS1, ACTN1, YWHAZ, KRT8, ZNF251, ADCY9, ALDH3A1, CLPTM1, UNC45A, NCOA3, RERE, EMP2, PRKD2, CLCN4,
EIF2S2, BKGD, STAU1, GTF2IRD1, PDSS1, S100A10, SCAMP3, TOM1L2, UBB, FBXL5, SAE1, MLH1, WDFY1, TIGAR, SF3B2, NDUFAF6, ZNF407, LRP11, CARMIL1, PRC1, LRCH1, FARP1, USP1, KIF14, JPT2,
ARF3, SPTBN1, SLC40A1, MLEC, NPAS2, POM121, TACC1, ATG16L1, ITSN2, KRT81, AIMP2, NT5DC1, TMEM209, SLU7, ITM2B, IGFBP4, B4GALT5, SMIM44, ARHGAP18, MAVS, LRRFIP2, CEP290, DARS1, ZNF346, SIGMAR1,
DAG1, SLC30A7, SRP54, ARHGAP35, NEDD8, SLC7A5, KRT18, FXYD2, PARPBP, PARN, MBD5, G2E3, NPEPPS, PHKB, CHN1, HMOX1, FYB1, CDC123, USP22, EMC10, MAML1, AP3M1, MGST3, ATF6, CNOT4,
ZNF652, GAPDH, CCDC112, DNMBP, DCAF7, IRS2, ETV5, ACTR3, CEP128, TXNRD1, NMT1, TOR1AIP1, REEP3, CALR, KYAT1, OSBP2, PCDH9, DTL, ACER3, WDR62, EXOC4, TPX2, D2HGDH, MSI2, IL6ST,
SRP68, SEC61G, POLK, HDLBP, GET3, KRT7, DOCK5, DENND1B, PLP2, KPNB1, RPS11, CSDE1, DDX49, VPS72, UBL4A, PHF20L1, DNAJC22, EIF2AK2, SAMD12, NRG1, ROCK2, ELAVL1, ABTB2, HNRNPUL1, SUPT16H,
CKAP4, DIAPH2, SMURF2, BIRC5, PKM, ZNF786, TUT7, CLN6, AGO2, UBA6, DSTYK, FGD4, VPS13C, NCOR2, LYRM2, BLOC1S1, DIS3L, NFIB, NDUFC2, FOSB, TCF7L2, ZNF75D, HADHB, ATXN10, PMEPA1,
YARS1, GPX2, FASN, SDK2, CTNNAL1, KDELR1, MMP7, HSPA8, EP300, NOL7, ABTB3, ATP1B1, CLTC, PPP2R2A, AREG, FAM222B, GOLGA2, VAV2, ARPC4-TTLL3, DPYD, CENPM, RESF1, KTN1, IL13RA1, RRBP1,
ABL2, MTCL1, DNMT1, LOC112694756, YY1, LGALS12, EDF1, AHCYL1, CD44, NTAQ1, IGF2BP1, IGF1R, PSMC4, SKIC3, GCNT3, EIF3G, SPINT2, XRCC4, PDK3, SEPTIN7, PXDN, RAD51B, RABGAP1L, AKAP8L, ZNF260,
CAPN2, EPDR1, AKR1C3, TBC1D4, MTFR1, TCP11L1, TOP6BL, SYNPO2, CTSL, ACTN4, LRRC59, RPRD2, RPL26, LMAN2, ADGRL2, AHNAK2, LPP, NEDD4, TPD52L1, MUSK, EGFR, SLA2, GNB1, CNTROB, CEP20,
IL18, EMSY, SNRPE, YME1L1, PM20D1, HIF1A, BSG, FKBP3, MECP2, STAG2, ERP44, SDC1, ANXA1, RSPO3, OTUB1, PTP4A2, NBEAL1, LRBA, EFNA5, SFMBT2, ADAM17, TM9SF3, RHOT1, SYT1, RUFY2,
ZNF236, ZZEF1, GPAT3, DICER1, GLS2, GMNN, IQCB1, IPO9, PANK2, PTPRM, DIAPH1, ATP6V0B, PCMTD1, PRR11, UIMC1, SLC35F3, MUC13, NRP2, AIFM2, GOT2, ELOVL1, IFT43, VDAC2

Down-regulated or lower (500):
AAK1, ABCC1, ABCC3, ABHD2, ACBD5, ACBD6, ACSL3, ACTR2, ADD3, ADGRG6, AFF1, AGAP1, AGFG1, AKAP12, AKT2, ALCAM, ALDH1A1, ALDH2, AMIGO2, ANAPC16, ANKIB1, ANKRD36C, ANP32B, ANTXR1, ANXA4,
API5, APPL2, ARF1, ARFGEF3, ARHGAP17, ARHGAP21, ARHGAP26, ARHGEF3, ARIH1, ASAP1, ASAP2, ASCC1, ASH1L, ASPM, ATE1, ATG13, ATG7, ATOSA, ATP1B3, ATP6V0A1, ATP6V0E1, ATXN2, ATXN3, AUH, AUTS2,
BABAM2, BAIAP2L1, BAZ1B, BAZ2B, BBX, BCAS3, BICC1, BMERB1, BMPR2, BRAF, BRD3, BTAF1, C1GALT1, C5, CA12, CACNA1D, CADM2, CAMK1D, CAMKMT, CCND1, CCT4, CD46, CD63, CDC27, CDC42BPA,
CDC42SE2, CDK13, CDKL5, CENPF, CEP350, CERS6, CHD4, CHD9, CLASP1, CLDN2, CLIP2, CMIP, CNNM2, CNOT2, COL4A5, COP1, COPA, CP, CPLANE1, CSGALNACT1, CSNK2A2, CSTPP1, CTBP2, CTNNA1, CTTN,
CUX1, CYFIP1, CYP24A1, DCAF10, DDX52, DHRS3, DHX33, DIP2B, DNM1, DNPEP, DOCK4, DSPP, DSTN, DYM, EEIG1, EFTUD2, EHBP1, EIF3H, EIF4G2, ELL2, EML4, ENAH, ENOSF1, EPC2, EPS15,
ERC2, ERGIC3, ESF1, ETF1, ETFA, ETV6, EXT1, FAF2, FAM107B, FBXL20, FBXO11, FCGBP, FCHO2, FGA, FGD6, FGG, FHIT, FLVCR1, FN1, FNDC3A, FOCAD, FTL, FUBP3, GALNT10, GATAD2B,
GBE1, GCNT2, GDNF, GFPT1, GIGYF2, GLIS3, GMDS, GMPS, GNAI1, GOLGA4, GOLGB1, GPC6, GPCPD1, GPRIN3, GRK3, GSK3B, GTF3C1, HADHA, HDAC4, HIBCH, HIP1, HM13, HMBOX1, HNRNPA3, HNRNPC,
HNRNPM, HS2ST1, HSP90B1, HSPA5, HUWE1, ICE1, ICE2, IGSF1, IMMP2L, IMMT, INTS6, IQGAP1, IQGAP2, ITCH, ITFG2, ITGA3, ITPR2, JMJD1C, KAT6A, KDM3B, KIAA1958, KIF18B, KIF3B, KLF5, KMT2A,
KMT5B, KYNU, LAMB1, LARGE1, LARP1B, LDHA, LDLR, LDLRAD3, LDLRAD4, LGR4, LHFPL2, LMAN1, LMNA, LMTK2, LPAR1, LPGAT1, LRMDA, LRP1B, LRPAP1, LSM14A, LUC7L3, MAP1B, MAP2K4, MAP3K14, MAP3K2,
MAP4, MAP4K3, MAP7, MARCHF7, MCU, MED13, MED13L, MEF2A, MGLL, MGST1, MKLN1, MLLT10, MLXIP, MMAB, MORF4L1, MORF4L2, MPHOSPH9, MRPL13, MRTFA, MSH2, MTCL2, MTUS1, MUC5AC, MUC5B, MYADM,
MYDGF, MYO18A, MYO1E, MYO5A, MYO9A, N4BP2L2, NACA, NAMPT, NAP1L1, NCOA2, NCOR1, NEDD4L, NF1, NFAT5, NFIA, NINL, NIPBL, NKAIN3, NLN, NPLOC4, NQO1, NR1D2, NR2C1, NR3C1, NR6A1,
NRIP1, NRP1, NSMCE2, NTN4, NUBPL, NUFIP2, NUMB, NUMBL, NUP107, NUP62, NVL, OGA, OPA3, OSBPL10, OSBPL1A, OSBPL9, P4HA1, PAFAH1B1, PALS2, PAPPA, PARD3B, PARD6B, PATJ, PCBD2, PCGF5,
PCLO, PDE10A, PDE1C, PDE4D, PDE7B, PDLIM5, PDPR, PDZD8, PEAK1, PECR, PHC3, PHF14, PHF21A, PHGDH, PHLPP1, PIGL, PLA2G4A, PLCH1, PLD5, PLEKHH2, PLOD1, PNKD, POLR1A, PPCDC, PPP1R13B,
PPP1R9A, PPP4R3A, PRICKLE2, PRKDC, PRNP, PRPF4, PSD3, PSEN1, PSMD1, PSMD5, PSME4, PTK2, PTMA, PTPN11, PTPN12, PTPRG, PUM2, QRSL1, QTMAN, R3HDM1, RAB1A, RAB3GAP2, RAB7A, RABGAP1, RAD21,
RALY, RANBP10, RAP1GAP2, RAPGEF1, RBFOX2, RBM15, RBM47, RBM6, RBMS1, RCOR3, RFX2, RFX3, RHPN2, RIC1, RICTOR, RNF19A, RNF213, RNF216, RNF43, RNFT2, ROBO1, RPL10A, RPL13A, RPL15, RPL18,
RPL27, RPL28, RPL8, RPLP2, RPS13, RPS15A, RPS19, RPS2, RPS3, RPS8, RPS9, RSF1, RSL24D1, SBNO1, SEC23A, SEC31A, SEMA3C, SEPTIN9, SERPINB6, SETDB1, SETX, SEZ6L2, SGMS1, SH3KBP1, SHANK2,
SHISA5, SHLD2, SINHCAF, SLC1A5, SLC20A2, SLC25A2, SLC25A37, SLC35D2, SLC41A2, SLC4A7, SLC6A6, SLC9A2, SLMAP, SMAD2, SMOC1, SNRPD3, SPAG9, SPATA6L, SPPL2A, SREBF1, SRRM2, SSH2, SSR2, SSR3, ST6GAL2,
STAM, STK39, STRN3, SUMF1, SUPT3H, SYNJ2, SYT17, TAF15, TASOR, TBC1D8, TBCK, TBL1XR1, TBX18, TCF12, TCF25, TENT2, TFPI, TGFBR3, TGOLN2, THRAP3, THSD4, THSD7A, TJP1, TLE5, TLK1,
TLK2, TMEM65, TMEM87A, TMOD3, TNS3, TOM1L1, TOP3A, TP63, TPCN1, TPD52, TPM4, TRA2A, TRAF3, TRIP12, TRIR, TRMT2B, TRPM7, TTC28, TTC7A, TTL, TTLL6, UBE2B, UBE2E2, UBE3C, UBR3,
UBR5, UNC13A, USP32, USP34, USP47, UTP6, UTRN, VASP, VCAN, VPS51, VPS54, VPS8, VRK2, WASF2, WASHC4, WDR12, WWP2, YIPF4, YLPM1, ZMYM2, ZMYND8, ZNF148, ZNRF3, ZSWIM5, ZSWIM6
